geldanamycin-1169
Homo sapiens, Harmonizome dataset CMAP Signatures of Differentially Expressed Genes for Small Molecules

Set type: small molecule perturbation
Association: gene-small molecule associations by differential expression of gene following small molecule perturbation
Measurement: gene expression by microarray

Increased expression (100):
- ABHD3 (abhydrolase domain containing 3, phospholipase)
- ACTMAP (actin maturation protease)
- ACTR8 (actin related protein 8)
- AHSA1 (activator of HSP90 ATPase activity 1)
- AREG (amphiregulin)
- ASPSCR1 (ASPSCR1 tether for SLC2A4, UBX domain containing)
- ATP1B1 (ATPase Na+/K+ transporting subunit beta 1)
- ATXN2L (ataxin 2 like)
- BAG3 (BAG cochaperone 3)
- BST2 (bone marrow stromal cell antigen 2)
- CASP1 (caspase 1)
- CASP4 (caspase 4)
- CCT6B (chaperonin containing TCP1 subunit 6B)
- CD47 (CD47 molecule)
- CDKL3 (cyclin dependent kinase like 3)
- CDS2 (CDP-diacylglycerol synthase 2)
- CFP (complement factor properdin)
- CHORDC1 (cysteine and histidine rich domain containing 1)
- COL4A2 (collagen type IV alpha 2 chain)
- CREM (cAMP responsive element modulator)
- CRY2 (cryptochrome circadian regulator 2)
- CYP2W1 (cytochrome P450 family 2 subfamily W member 1)
- CYTH1 (cytohesin 1)
- DNAJA1 (DnaJ heat shock protein family (Hsp40) member A1)
- DNAJA4 (DnaJ heat shock protein family (Hsp40) member A4)
- DNAJB1 (DnaJ heat shock protein family (Hsp40) member B1)
- DNAJB4 (DnaJ heat shock protein family (Hsp40) member B4)
- DNAJC1 (DnaJ heat shock protein family (Hsp40) member C1)
- EFNB3 (ephrin B3)
- F5 (coagulation factor V)
- FAM13A (family with sequence similarity 13 member A)
- FAS (Fas cell surface death receptor)
- FCGR2C (Fc gamma receptor IIc (gene/pseudogene))
- FKBP4 (FKBP prolyl isomerase 4)
- FLRT2 (fibronectin leucine rich transmembrane protein 2)
- FOXO1 (forkhead box O1)
- GAMT (guanidinoacetate N-methyltransferase)
- GJA8 (gap junction protein alpha 8)
- GK3 (glycerol kinase 3)
- GTF2IRD1 (GTF2I repeat domain containing 1)
- HNRNPD (heterogeneous nuclear ribonucleoprotein D)
- HSP90AA1 (heat shock protein 90 alpha family class A member 1)
- HSP90AB1 (heat shock protein 90 alpha family class B member 1)
- HSPA4L (heat shock protein family A (Hsp70) member 4 like)
- HSPA8 (heat shock protein family A (Hsp70) member 8)
- HSPB1 (heat shock protein family B (small) member 1)
- HSPH1 (heat shock protein family H (Hsp110) member 1)
- HTT (huntingtin)
- ICOSLG (inducible T cell costimulator ligand)
- IL33R (interleukin 33 receptor)
- IQCK (IQ motif containing K)
- KCNMB1 (potassium calcium-activated channel subfamily M regulatory beta subunit 1)
- KCNS1 (potassium voltage-gated channel modifier subfamily S member 1)
- KIF3C (kinesin family member 3C)
- KYNU (kynureninase)
- LILRB3 (leukocyte immunoglobulin like receptor B3)
- LMF2 (lipase maturation factor 2)
- LZTS3 (leucine zipper tumor suppressor family member 3)
- MAP2K5 (mitogen-activated protein kinase kinase 5)
- MAPK8IP3 (mitogen-activated protein kinase 8 interacting protein 3)
- MBNL2 (muscleblind like splicing regulator 2)
- MBOAT2 (membrane bound glycerophospholipid O-acyltransferase 2)
- MS4A6A (membrane spanning 4-domains A6A)
- MST1 (macrophage stimulating 1)
- MVD (mevalonate diphosphate decarboxylase)
- NADK (NAD kinase)
- NOP16 (NOP16 nucleolar protein)
- NOX1 (NADPH oxidase 1)
- NR4A2 (nuclear receptor subfamily 4 group A member 2)
- NR4A3 (nuclear receptor subfamily 4 group A member 3)
- NUCB1 (nucleobindin 1)
- OGA (O-GlcNAcase)
- PCBD1 (pterin-4 alpha-carbinolamine dehydratase 1)
- PDE4B (phosphodiesterase 4B)
- PDE4DIP (phosphodiesterase 4D interacting protein)
- PDK2 (pyruvate dehydrogenase kinase 2)
- PHACTR2 (phosphatase and actin regulator 2)
- PLCD1 (phospholipase C delta 1)
- PODNL1 (podocan like 1)
- PPID (peptidylprolyl isomerase D)
- PRMT2 (protein arginine methyltransferase 2)
- RAB6A (RAB6A, member RAS oncogene family)
- RIPK2 (receptor interacting serine/threonine kinase 2)
- RUNX1 (RUNX family transcription factor 1)
- RXRA (retinoid X receptor alpha)
- SAMD4A (sterile alpha motif domain containing 4A)
- SCAI (suppressor of cancer cell invasion)
- SH3BP5 (SH3 domain binding protein 5)
- SNAP23 (synaptosome associated protein 23)
- SPAG5 (sperm associated antigen 5)
- STAT5B (signal transducer and activator of transcription 5B)
- STIP1 (stress induced phosphoprotein 1)
- TADA2A (transcriptional adaptor 2A)
- TFG (trafficking from ER to golgi regulator)
- THBS1 (thrombospondin 1)
- TPM1 (tropomyosin 1)
- TRA (T cell receptor alpha locus)
- TRMT9B (tRNA methyltransferase 9B (putative))
- TUT1 (terminal uridylyl transferase 1, U6 snRNA-specific)
- ZNF493 (zinc finger protein 493)

Decreased expression (100):
- RPAP2 (RNA polymerase II associated protein 2)
- CHAC1 (ChaC glutathione specific gamma-glutamylcyclotransferase 1)
- ENTPD6 (ectonucleoside triphosphate diphosphohydrolase 6)
- MAPK12 (mitogen-activated protein kinase 12)
- PTGER2 (prostaglandin E receptor 2)
- MOGS (mannosyl-oligosaccharide glucosidase)
- BPGM (bisphosphoglycerate mutase)
- BBC3 (BCL2 binding component 3)
- RHOH (ras homolog family member H)
- SURF2 (surfeit 2)
- DHX35 (DEAH-box helicase 35)
- RRP9 (ribosomal RNA processing 9, U3 small nucleolar RNA binding protein)
- KLHL26 (kelch like family member 26)
- C2CD2 (C2 calcium dependent domain containing 2)
- COA7 (cytochrome c oxidase assembly factor 7)
- BRIX1 (biogenesis of ribosomes BRX1)
- METTL8 (methyltransferase 8, tRNA N3-cytidine)
- FKBP5 (FKBP prolyl isomerase 5)
- WDR47 (WD repeat domain 47)
- THAP7 (THAP domain containing 7)
- UBIAD1 (UbiA prenyltransferase domain containing 1)
- EXOSC5 (exosome component 5)
- KATNBL1 (katanin regulatory subunit B1 like 1)
- NPM3 (nucleophosmin/nucleoplasmin 3)
- RPUSD2 (RNA pseudouridine synthase domain containing 2)
- SLC39A4 (solute carrier family 39 member 4)
- SUN2 (Sad1 and UNC84 domain containing 2)
- MTRF1 (mitochondrial translation release factor 1)
- METTL1 (methyltransferase 1, tRNA methylguanosine)
- FADS2 (fatty acid desaturase 2)
- TFB2M (transcription factor B2, mitochondrial)
- CORO7 (coronin 7)
- MMACHC (metabolism of cobalamin associated C)
- ENTR1 (endosome associated trafficking regulator 1)
- TYW2 (tRNA wybutosine-synthesizing protein 2)
- TAF15 (TATA-box binding protein associated factor 15)
- USP5 (ubiquitin specific peptidase 5)
- LTB (lymphotoxin beta)
- DOLK (dolichol kinase)
- ANKRD13C-DT (ANKRD13C divergent transcript)
- CEL (carboxyl ester lipase)
- PES1 (pescadillo ribosomal biogenesis factor 1)
- ZNF140 (zinc finger protein 140)
- USP6 (ubiquitin specific peptidase 6)
- POLR1G (RNA polymerase I subunit G)
- RASSF1 (Ras association domain family member 1)
- NACC2 (NACC family member 2)
- APPL1 (adaptor protein, phosphotyrosine interacting with PH domain and leucine zipper 1)
- PLS1 (plastin 1)
- TWNK (twinkle mtDNA helicase)
- SLC25A10 (solute carrier family 25 member 10)
- SETMAR (SET and mariner transposase domain methyltransferase)
- PAK1IP1 (PAK1 interacting protein 1)
- RNF122 (ring finger protein 122)
- WDR3 (WD repeat domain 3)
- SLC2A9 (solute carrier family 2 member 9)
- MCM3AP-AS1 (MCM3AP antisense RNA 1)
- ZNF573 (zinc finger protein 573)
- DGAT1 (diacylglycerol O-acyltransferase 1)
- SLC25A32 (solute carrier family 25 member 32)
- IFI6 (interferon alpha inducible protein 6)
- TM7SF2 (transmembrane 7 superfamily member 2)
- OGDH (oxoglutarate dehydrogenase)
- NOL6 (nucleolar protein 6)
- PUS1 (pseudouridine synthase 1)
- NDUFAF4 (NADH:ubiquinone oxidoreductase complex assembly factor 4)
- CCDC86 (coiled-coil domain containing 86)
- RPL23AP7 (ribosomal protein L23a pseudogene 7)
- NR1D2 (nuclear receptor subfamily 1 group D member 2)
- CCDC88C (coiled-coil and HOOK domain protein 88C)
- SREK1IP1 (SREK1 interacting protein 1)
- XPC (XPC complex subunit, DNA damage recognition and repair factor)
- CPPED1 (calcineurin like phosphoesterase domain containing 1)
- YRDC (yrdC N6-threonylcarbamoyltransferase domain containing)
- RRS1 (regulator of ribosome synthesis 1)
- CHST12 (carbohydrate sulfotransferase 12)
- MYC (MYC proto-oncogene, bHLH transcription factor)
- PUS7 (pseudouridine synthase 7)
- WDCP (WD repeat and coiled coil containing)
- UTP3 (UTP3 small subunit processome component)
- SLC19A2 (solute carrier family 19 member 2)
- DLEU1 (deleted in lymphocytic leukemia 1)
- SND1-IT1 (SND1 intronic transcript 1)
- P2RY6 (pyrimidinergic receptor P2Y6)
- PEX26 (peroxisomal biogenesis factor 26)
- DDX31 (DEAD-box helicase 31)
- ARHGEF3 (Rho guanine nucleotide exchange factor 3)
- RAC3 (Rac family small GTPase 3)
- SCRIB (scribble planar cell polarity protein)
- GRWD1 (glutamate rich WD repeat containing 1)
- ZC2HC1A (zinc finger C2HC-type containing 1A)
- CLTCL1 (clathrin heavy chain like 1)
- HAUS6 (HAUS augmin like complex subunit 6)
- KIAA0930 (KIAA0930)
- LIN7A (lin-7 cell polarity scaffold A)
- POLR1F (RNA polymerase I subunit F)
- THAP4 (THAP domain containing 4)
- CCNJ (cyclin J)
- TBXAS1 (thromboxane A synthase 1)
- TTF2 (transcription termination factor 2)
